Gene set: CPC001 HA1E 24H-n-benzylnaltrindole hydrochloride-10.0
Species: Homo sapiens
Database: Enrichr library LINCS L1000 Chem Pert
Set type: genes differentially expressed after treatment with a drug or compound
Resource: https://clue.io/

Up-regulated or higher (110):
ABL1, AKR1C2, ALOX5AP, ANAPC5, ANKRD12, APOE, ARHGAP28, ATP6V0E1, BATF, BCAT2, CA12, CACNA1D, CACNA1G, CACYBP, CAPG, CBFA2T2, CBLL1, CCDC144A, CCDC22, CD81, CDH3, CDK2, CDK4, CFAP45, CGGBP1,
CHMP2B, CHRDL1, CHRND, CIZ1, CLASP2, CLCN7, CLPX, CLTA, COL1A1, CRISP1, CRISP3, CRK, CSHL1, CTF1, CTSE, CTTN, DAZAP2, DDX18, DDX31, DLGAP1, DLGAP4, DNAJC9, DSG2, DTL, ELAVL1,
ELP4, ENDOU, EP400, ESR1, FBXO9, FHL1, FRS2, GMNN, GNB5, GPR12, GPR161, HLTF, HTR5A, HUS1, IGFBP1, IL17RC, IMPG1, ITPK1, ITPR2, KCNMA1, KCNQ1, KIAA0753, KLC2, KRT4, L1CAM,
LAMB3, LMX1B, MSH6, MTF1, NAXD, NOTCH1, NR0B1, NR0B2, PLS1, PMAIP1, PPFIBP2, PPIA, PRPH, PTK2B, RPAIN, RPL39L, SMC1A, SPOCK1, TFAP2A, TRIM13, TRIM2, WSB1, XPNPEP3, ZNF329, ZNF783,
ZNF787, ZNF79, ZNHIT2, ZNHIT3, ZNHIT6, ZSCAN32, ZWILCH, ZWINT, ZXDB, ZXDC

Down-regulated or lower (101):
CEP57, NPY, STAMBP, REX1BD, HNF4A, RGS2, DMWD, C1orf35, FGFR3, EVA1B, AKT1, ALDOB, CADM1, FADS3, CAPRIN2, CDKN2A, LRRC15, CYP1A1, DNAH17, CHML, ANK2, BAP1, BMP10, NPC1, CA5BP1,
PPID, ALDH6A1, CCNF, GCAT, AP3D1, FIRRM, APBA1, LHCGR, HMGCS1, CCDC81, CD7, HBS1L, PRKAR1B, NFIB, SLC14A2, PUM2, ARID5B, ARIH1, CYP51A1, TARBP1, MIR9-1HG, SLC5A6, ATP7A, KLK13, ATP6V0E2,
GRN, CHL1, APBB2, CDKN2D, C11orf71, CEP131, HTR2C, GALE, DHRS2, ADAM18, IDH2, XBP1, DCUN1D4, BABAM2, CIAO1, CLDN15, CPS1, BECN1, KCND2, DCLK1, RASA1, ACTL8, ADCY2, BTD, FGA,
ASIC2, CILP, EPB41L1, CD27, DLGAP1, LMF2, CLSTN1, AHSA1, CCNC, ATP2C1, EPOR, KCTD5, CDK10, ANXA11, FLJ42627, CEP85, DRAM1, CTR9, CCDC59, NOP14-AS1, EPB41L2, ACKR4, ACRV1, ADAM3A, PRKAR1A,
AGK
